# Propylene Glycol-2000 mg/kg in Water-Rat-Kidney-1d

Organism: Rattus norvegicus
Source: Enrichr library DrugMatrix
Set type: genes differentially expressed in rat or human cells and tissues after a compound
Resource: https://ntp.niehs.nih.gov/drugmatrix/

Up-regulated or higher (393):
Taf11l1, Rnf181, Copg1, Cotl1, Tmlhe, Dio1, Cisd1, Ccdc47, Myh9, Sert1, Sumo3, Rheb, G0s2, Bcap31, Nupr1, Plod2, Cstb, Aadat, Pon2, Rps8, Nr0b2, Slc9a3, Plau, Nudt16l1, Sdcbp,
Akr1a1, Dek, Acta2, Smagp, Trappc1, Zfx, Tmed10, Tpm4, Wbp2, Pggt1b, Mrfap1, Cyb5a, Rraga, P4hb, Txn1, Clcnka, Tacstd2, Cox18, Nat8f3, Fcgr3a, Wls, Pttg1ip, Mrpl10, Snw1, Cela1,
Cib1, C10h5orf15, Dpp4, Mrps16, Tep1, Rbm39, Comt, Parp2, Cd63, Nherf1, Psat1, Uso1, Rab5if, Calb1, Aldh3a2, Tln2, Rack1, Selenof, Col4a1, Rnf10, Decr1, Copa, Gosr1, Gclc, Nudt4,
Mgp, Mal2, Shisa5, Plekha1, RGD1561181, Cpt1a, Adss2, Ldha, Crtap, Micos10, Plac8, Plekhb2, Ninj1, Slc48a1, Cycs, Pllp, Sdhd, Slc3a1, Maf1, Ssr3, Minpp1, Pecr, Anp32e, Ndufb11, Cxcl16,
Clp1, Chpt1, Tsc22d1, Anxa5, Vps51, Rela, Isyna1, Atp6ap2, Tns1, Rab11a, Adi1, Chrna1, Gstt3, Tmed2, Rnasek, Cyp1a1, Hprt1, Kctd6, Hnmt, Tsn, Ddx27, Rock2, Sccpdh, Ces1c, Spp1,
Acadm, Pawr, Folr1, Etnk1, C1qc, LOC120102456, Irf7, Kdelr1, Pgam1, Pnpla2, Msrb1, Ephx1, Egf, Ewsr1, Tmt1a, Tjp1, Cd48, Pbld1, LOC103690178, Perp, Btf3, Ppp1cc, Sptbn1, Ccni, Kcna2,
Acox1, Cept1, Pgrmc1, Cpq, Glmp, Arf4, Ermp1, Cth, Lamp1, Sod1, Plpp2, Hmga2, Mdh2, Nme1, Rnf5, Cnpy3, Rpl29, Manba, Bkgd, Bgn, Glb1, Ctbp1, Pgk1, Tpt1, Atp1b1,
Igfbp5, Bzw1, Snx3, Iah1, Atp5mc2, Id3, Timcc, Hmgn3, Cryz, Abhd14b, Cdh1, Nit1, Rpl6, Lrpap1, Mtmr6, Pabir1, Rmnd5a, Anpep, Pls3, Dusp7, Hsbp1, Ciapin1, Gdi2, Umod, Dstn,
Hadh, Snx5, Nrep, Srsf5, Pmvk, Cyp51, Oxa1l, Idh3g, Cfl1, Tmbim6, C13h1orf115, Cox5a, Sec22b, Gstp1, Degs1, Agxt2, Map2k1, Slc22a5, Lamtor1, Emc3, Lypla2, Ldhb, Sfr1, Samd4b, Fmo1,
Hipk1, Ppfibp1, Sf3b2, Ppm1b, Hcfc1r1, Bri3, Slc25a33, Gadd45a, Dnaja2, Serp1, Higd2a, Slc27a2, Echs1, Ak3, Akr1b1, Ppp1cb, Pdk2, Smim7, Slc25a3, Fbxw11, Sult1c2a, Aqp4, Slc22a2, Ppp2r1b, Eif4g2,
Calm3, Dynll1, Gpx3, Tomm22, Mtch2, Wwc2, Fads1, Slc7a7, Ppp2ca, Tram1, Slco4a1, Mpc1, Pcbp1, Hnrnpa1, Sec31a, Coa5, Trpc4ap, Thada, Pole4, Dcph1, Dusp2, Cdo1, Zfand6, Sox18, Rhoa,
Atp5po, Cryab, Smim14, Smpd1, Fbp1, Ubqln1, Coprs, Slc49a4, Vamp2, Slc7a9, S100a4, LOC690109, Atp5pb, Ivns1abp, Abhd17c, Fhl1, LOC685548, Epcam, Sparc, Dhtkd1, Cndp1, Immt, Ak4, C1qbp, Sypl1,
Dlat, Npm1, RT1-Da, Taldo1, Atp1b3, Vps29, Gatm, Hnrnpk, Ezr, Copb2, Trim28, Sec11a, Rtl8a, Sub1, Krt7, C17h6orf62-ps1, Ptgr2, G6pc1, Tceal9, Apoo, Larp4b, Pck1, Bckdk, Slc37a4, Arid2,
Usp8, Gpha2, Rere, Selenop, Aldh6a1, Hibadh, Msh2, Ndufaf8, Ndufa3, Galnt11, Arf5, Npc2, Hsf1, Mgat1, Sostdc1, Csrp1, Gnb1, Psma1, Pnp, Rrp7a, Pyroxd2, Unc5a, Agrn, LOC100910973, S100a1,
Cmpk1, Ndufa5, Ctsd, Rnps1, Stard7, Prpsap2, Usp5, Rps11, Ndfip1, Ccdc80, Clic4, Abca2, Plbd2, Rad23b, Fh, Wdr1, Macir, Ndufs7, Hmgn1, Cd74, Atad1, Gabarap, Acsm2, Atp5mc3, Scoc,
Mrps5, Cltc, Upb1, Ndrg1, Pycr2, Marchf6, Canx, Tardbp, Mrpl17, Kiaa1191, Slc25a10, Prdx1, Atp5f1d, Srsf11, Aifm1, Pah, Cux1-ps1, Cldn7

Down-regulated or lower (207):
Hao2, Use1, Mrps33, Ltap1, Tmem263, Mrpl43, Ccnt2, Dyrk2, Dis3l, Dnajc15, Gsta2, Galnt2, Zfp36l1, C5h1orf210, Ncbp1, Osgin1, Churc1, Acp2, Rps3a, Rbbp7, Macrod1, Atp5f1c, Lman1, Anxa1, Laptm4b,
Ggh, Hrg, Nedd8, Txnip, Rpsa, Commd6, Fgf9, Gpr21, Mmp2, Fbln5, Pgcka1, Rps20, Ehd4, Nme2, Acadvl, Cops6, Pdpk1, Lrp2, Hspa8, Acy1, Anapc11, Khk, Cops4, Acaa2, Rab29,
Capn15, Nptxr, Sat2, Rpl10, Tmem50a, Bach1, Cltrn, Sertad1, Urod, Tacr1, Chchd3, Nfib, Slc25a30, Emc10, Ldhal1, Prelid1, Ybx1, Cideb, Add3, Dnpep, RGD1565157, Ppp4r3a, Atp5mf, Smad5, Ndufs2,
Rps19, Med1, Espn, Ibsp, Lzts2, Ctsh, Cdc50a, Mxd4, Fxyd2, Atp5f1a, Atp6v0b, Alcam, Banf1, Mrpl28, Abcc4, Msl2, Map3k12, Dcxr, Uty, Kdm5b, Prodh2, Stt3b, Tmem256, Trappc5, Glod5,
Uqcc2, Sod2, Bola1, Eps8, Psmd11, Pitpnb, Mtarc2, Rps6, Wbp1l, Slc22a12, Rbis, Adora3, Son, Rps15, Cul3, Fyttd1, Pcca, Cpd, Tmed7, Timm10, Stmp1, Rnls, Pxmp4, Atp2b1, Ran,
Acsl4, Nomo1, Pccb, Cox7b, Ankrd13c, Psmc2, Mrpl18, Hip1, Dapk1, Rpl35a, Slco1a8, Marcks, Psme1, Secisbp2l, Mgmt, Rbp1, Rpl32, Gnmt, Ndufv2, Tbca, Ren, Rpl12, Sdhb, Cxcl12, Irf2bpl,
Bnip3l, Rpp14, Pmpca, Mrpl45, Mpp1, Csde1, Sar1b, Dus1l, Defb1, Psmb7, Plpp3, Acadl, Cxxc5, Ints13, Ndufb7, Fbxw5, Psmb3, Mrpl16, Slc19a1, Park7, Eef2, Flna, Inhbe, Timm13, Enpep,
Vdac2, Dcn, Hddc2, Rpl23, Nf1, Creg1, Gsta3, Ndufb8, Cope, Uqcrh, Wsb2, Ip6k1, Scn4a, Oplah, Dmgdh, Gchfr, Slc4a4, Rpl39, Pts, Hspa5, Ddc, Apoe, Acat1, Cmbl, Tgoln2,
Fahd2a, Nlgn2, Fst, Spop, Samm50, Rps17, Pacc1
